Organism: Homo sapiens
Source: Harmonizome dataset Carcinogenome Chemical Perturbation Carcinogenicity Signatures
Set type: small molecule perturbation
Association: gene-small molecule perturbation associations by differential expression of gene following small molecule perturbation
Measurement: gene expression by L1000 assay

Increased expression (22):
UGDH, PPP2R5E, KLHL9, DENND2D, SYNGAP1, ABL1, GNA15, APBB2, PKIG, SLC25A4, MAPK9, ZNF354A, LSM6, H2AZ2, CCDC85B, NFKBIE, ATMIN, TM9SF3, TRIM37, LGMN, NFIL3, YTHDF1

Decreased expression (11):
HAT1, FASN, ACAA1, ANKRD10, RFC2, SLC5A6, MAPKAPK3, DYNC1I2, CD320, SLC25A20, GORASP2

Gene set: CRCGN015_MCF10A.TP53.M_24H:J13
n-nitrosodiethylamine 100.3 um perturbation at 24 h in MCF10A.TP53.M (Carcinogenome)
